# Ipratropium

Organism: Homo sapiens
Source: Enrichr library LINCS L1000 Chem Pert Consensus Sigs
Set type: genes differentially expressed after treatment with a drug or compound
Resource: https://maayanlab.cloud/sigcom-lincs/#/Download

Up-regulated or higher (249):
EIF2S3, PLK1, ALOX5AP, ANXA3, PLPBP, TMEM51, PLEKHA1, CCNB2, NES, UQCRC2, ESRP1, EMP3, SLC35E3, CAPRIN1, EREG, SLC2A10, ID4, CDC42, TRIM14, TBX2, PIGP, PNO1, MT1HL1, ITGA6, TGFBR3,
SRSF1, GLRX5, FOXC1, E2F2, DLD, HSPD1, EMC8, SLC39A4, SPTBN1, SRPX, MARCKS, STAR, GNAS, ITPR1, HMMR, NR2F1, GPRC5B, ZMYND8, DHRS11, PCYOX1, RNASE3, FOXG1, TACSTD2, SELL, EPCAM,
CRIP1, NME4, ZDHHC6, ARHGDIB, SSBP1, GLDC, TF, MPO, AFP, PEG3, AZU1, CLDN8, SELENOP, CFAP298, SET, NID1, DEFA4, BEX1, SLC15A2, SCML1, EXOC5, EAPP, FLNA, GABRP, RIDA,
DLX2, ZNF165, PMP2, AGT, APOA1, CLEC11A, MAL, COL9A3, AZIN1, ERAP2, F2R, LZTS3, TSPAN31, CHPT1, AOC1, AKAP7, IQGAP2, RBBP7, YES1, CLDN10, LRIF1, PRPF4, WWTR1, ALAS2, CXCL12,
B3GNT2, DIO2, LTBP1, MRPS33, COL4A5, MEIS1, ELANE, SMAGP, FAM107A, GNA11, PADI2, LTF, CAMK2N1, RAD54B, KLF7, ZBTB38, RRS1, SCYL2, EIF5A, GRB14, CPVL, ZYX, ALDH1A2, JADE2, A2M,
CX3CR1, ADD3, ACTN1, GRAMD1C, SLC2A3, PDCD4, RDX, ABCG2, LTB, PNMA1, INAVA, F13A1, PBX1, CST3, PRKCA, CRYBG1, S100A7, RNASET2, RCAN1, RASSF2, COL1A2, RNASE2, ATP2B4, MAPK13, RSL1D1,
TJP2, BRINP3, CYCS, MUC1, PIK3C2B, SLC4A1, AP1S1, MT1H, PDP1, GNA13, CDH2, LMO2, IDH2, KCNG1, TERF2, SORL1, CAPZB, PLP1, SLC16A1, MSX1, CTSG, UQCRH, CDS1, WFDC1, LGALS3,
NDRG2, NQO1, FTO, YWHAB, PPM1H, CBR3, METRN, CHD7, TARP, SULT1A1, POLE3, ITGA2, OXA1L, AK4, EMX2, DLST, MIS18A, KIF14, SPARC, GPR37, RPL36AL, GATM, SMC2, CHEK1, MS4A3,
GREB1, SEC62, DCK, DAZAP2, SMAD1, S100B, IQCK, RELB, CA2, FOXF1, ELF1, SLC2A5, DIRAS3, EXOSC4, PRNP, IL13RA1, FABP7, LAPTM5, HOXB6, DKK1, S100P, RAB5C, DEFB1, CCR7, HSD11B2,
GLIPR1, ARL6IP1, PEX11A, ERGIC2, MT1E, ADAM10, HAT1, CPM, ARHGEF6, SRC, CX3CL1, ERI2, CD59, GPM6B, HNMT, HPGD, MT1F, KIF5C, ASRGL1, HOXB7, FERMT1, TCN1, EDN3, PLAC8

Down-regulated or lower (242):
QPCT, CTSK, SIKE1, PROCR, WDR7, AKAP8L, NUPR1, NMNAT2, IRS1, DNAJC6, PDE10A, INHBA, CXCL2, ENO2, FGL2, PDE4DIP, CYP1B1, MCOLN1, RBPMS, NELL2, LYPD1, EXT1, KRT15, DDAH1, RABGGTB,
LIF, PDGFRL, NUAK1, BCAM, SSBP2, LIPG, PPL, CRISPLD2, PLK2, RCAN2, TXNDC9, KRT16, EIF1AY, SLC39A14, S100A2, TPSAB1, MZB1, CTNND1, ALDH3A2, GPX3, IGFBP4, NVL, TSPAN13, ABL1, ARHGAP29,
C4BPA, CHST15, AOX1, ADO, GLS, TAC1, CALCA, APBB2, TENT4A, CBS, SIGLEC1, RPS4Y1, PLXND1, ITSN2, MPDZ, ACADVL, KCNS3, IP6K2, SUPV3L1, FABP4, FADS3, ELF4, RTN1, DPP4, SRD5A1,
CYB5R1, BASP1, TRIO, SERPING1, TGFBI, CD55, LUC7L3, CCN1, DAPK1, ADCY9, AHNAK2, P4HTM, UBR2, PTGS2, IL6, HMOX1, GNMT, GNG10, GAS6, WWC3, SPAG1, CHI3L1, TIPARP, PMP22, MIA3,
C2CD5, TGM2, CD44, KLK11, CLGN, AGTR1, TNFRSF11B, PNKP, TAGLN, EPHA2, TAX1BP3, DOCK9, FZD2, MLPH, LIMCH1, NPTX2, ELN, KRT14, ITPR3, ELOVL4, SST, PLEKHM1, CTSL, TRAF5, COL14A1,
AQP3, PTP4A3, PAPSS2, TDO2, ZEB1, ATF3, SFTPB, STK38, REX1BD, YTHDC2, FMO3, PIEZO2, MLLT3, DCLK1, MICAL2, PELI1, PIK3CA, FBLN1, SFRP4, HK2, CD40, SLCO4A1, COMP, TES, SHMT2,
FBXL14, CDO1, RRAS2, CHAC1, MFAP5, HSPA6, PCDH17, ACKR3, HES1, PFKL, PHLDA2, PLXNC1, MEST, GNG11, TFF3, PAIP1, ZNF586, SLC43A3, GC, CDK5RAP3, PTPRG, HMGCS1, CFH, SLC25A14, FIS1,
AEBP1, NXN, AHR, ACSL1, FABP5, GNAI1, AMIGO2, CXCL1, FKBP11, MN1, GREM1, SLC38A1, NRIP1, ASNS, KIAA0930, NNMT, TBC1D31, CXCL5, TXNRD1, RBCK1, CD320, DNMT3A, PROM1, KDM5D, PON1,
KRT7, CNPY3, SV2C, FUT1, AKR1C2, DLC1, ASS1, RTN2, SEMA3C, CCL2, COPG1, LTBP2, SLC29A1, LMO3, CFB, ME1, MTRR, RND3, LPCAT1, JUP, C1R, CD163, ME3, HOXD1, ST6GALNAC5,
ADGRF5, DUSP5, MMP2, OGT, HMG20B, FMOD, SFN, SCUBE2, RGS16, ANOS1, GPER1, OSBPL10, DEGS1, CACNA2D2, JCHAIN, MAST4, GADD45A
